Organism: Homo sapiens
Source: Harmonizome dataset Carcinogenome Chemical Perturbation Carcinogenicity Signatures
Set type: small molecule perturbation
Association: gene-small molecule perturbation associations by differential expression of gene following small molecule perturbation
Measurement: gene expression by L1000 assay

Increased expression (1000):
SLC25A14, KDM5D, EIF1AY, UTY, CDK19, USP9Y, WDR91, DDX3Y, CADM1, MKLN1, IGHMBP2, SCGB1A1, ZFY, BBS7, HAVCR1, ATF7IP2, LFNG, FBXO22, WDR25, CACNG2, GPATCH3, ONECUT2, ULK1, ADAM30, KDM4D,
ZNF446, SYN1, SLC37A4, FRK, LCT, MTM1, ZNF586, NLGN4Y, TNK1, BFSP1, TNRC6B, ZNF365, HEYL, DRD4, CCL1, MCPH1, HDAC11, TRAIP, IL3RA, STK32B, EDEM1, CBL, INPP4A, NEUROG1, SIPA1L1,
CTNNA3, CENPO, CD226, IRAK4, ADPRH, VCY1B, TLR6, HBA1, LRRC19, AGL, SLC16A4, NPIPB6, COQ8B, BARX2, HLX, DCUN1D4, PFKFB4, CALCRL, PEX11A, SOD1, EXTL1, MROH7, USP5, FAM193A, DGKG,
CPT1A, EVC, ROS1, FOXD2, ADGRG3, RBMY1J, HOXA2, ZNF816, TBC1D19, LILRB1, AIRE, PDE11A, CD1B, PTPN20, GUCY2C, PTPRT, AMHR2, RGS11, GFI1, HHLA2, HLCS, ARHGEF10L, DYNC1I1, ART4, SPATA31A3,
ABCA6, DENND4A, PTPN6, KCNQ4, GDF5, KCNJ6, KLHL9, COLQ, AGO4, ZNF227, GJD2, IL36A, GRK1, GUCA2A, C2CD2, ZBTB6, NRF1, USH1C, PTCRA, GOLGA3, NKX2-8, LRIG3, PARP16, RSBN1, SLC6A13,
EN2, PRDM5, SIGLEC5, NYX, DCAF17, CPPED1, GP6, PRRG3, APOBEC3F, SLC9A3, GFRA3, CASP2, BTN1A1, VCX3A, SLC26A3, SLC30A10, GLRA2, LCN1, OVOL1, CDCA4, CCIN, CDHR5, SPINT4, PWP2, HERC3,
CNTN6, GABRQ, ADCYAP1R1, GABRB2, SLC16A8, EVX1, FKBP14, IREB2, CEND1, SYTL3, CXCL2, UGT2B17, DDO, DDX4, HKDC1, CHMP6, TMPRSS15, IFT56, POU4F2, VGLL4, ARHGAP11A, KCNC1, TEC, GRM2, EYA3,
CLCN2, BRAF, KCNH4, ASH1L, NR3C1, PLCD1, CAPN11, HNF1B, PARP3, APH1B, ITPKC, EAPP, SSX3, CIAO3, PPARG, THRA, WDR4, NSD3, WIF1, ANXA13, KIF18A, MAGIX, MEPE, POU3F3, HLA-DRA,
PIGZ, GCC1, CXCR2, ANGPTL7, ATXN7L1, TLR4, BMP8B, TET3, RFX2, CNOT4, CCT6B, CHRNG, HTR1F, NADSYN1, OBSCN, UGT2A3, ZNF197, DIXDC1, LOC124907012, AGR2, IL18R1, THAP3, SAMD14, AMBRA1, RBMXL2,
LIM2, TMSB4Y, CHAF1B, CYP2R1, ANKRD40CL, RAD51D, SEMA4F, NOVA1, POU3F4, DOK1, OR7A17, RAPGEF1, GNG13, TPSD1, ACADS, ADAMTS7, WDR62, IKZF2, SLC5A7, FPR2, GRM1, SSTR1, PRORP, HIPK2, SLC17A1,
ADAMTSL4, KCNG2, ADGRE2, THTPA, EMSY, CHRM5, USP7, NRXN1, BMP6, CXCR1, CCDC92, VPS50, SRC, TRPV4, IQSEC3, MCOLN1, ADO, RHOBTB2, MPIG6B, OR1G1, BTNL3, DAPK1, SLC1A4, ST8SIA4, NUDT18,
TRPC7, DTNB, VPS11, MFAP3L, GPR25, ZNF324B, ASIC4, NUDT6, NMUR1, MYOZ3, BPY2B, DHX57, CASP5, ZNF222, SEC22A, BCL2L10, SKA1, DCAF11, KCNJ13, RELB, CCL15, LRRTM2, LHX3, NDUFAF7, CACNA1B,
PRX, KLHL21, CFAP74, MLH3, GATA2, MELTF, DYRK3, KRT20, AGBL2, AKAP3, ZNF671, PRKCE, PLA2G6, RAG1, GIPC2, ELAVL2, KCNV2, MAP7, CLDN14, RGSL1, ZNF711, MAP2K5, UGT8, EHMT1, ADGRB1,
ANKRD34C, ST7L, NR5A2, KIFC3, GPR132, CPNE6, CAV3, DLEC1, CETN1, GPR3, TRPM6, PFKL, PADI3, CBX2, PARP11, ITGAX, BRF2, CCDC9, GALR3, RPAIN, TP53AIP1, GPC5, BTNL8, RXFP3, APBA1,
DUS2, DDX51, SGSH, IL5, HNF4G, CRHR2, FAM184A, SPTBN4, ST3GAL5, MEGF9, RPGRIP1L, OR1F1, ZNF75D, DAO, POM121, OR1D4, ACSBG2, GNAT2, ADAM11, ZNF778, TRAPPC10, KNL1, RASSF8, TSPY2, SEMA7A,
MTMR10, CSNK1G1, LIMK1, GPALPP1, HROB, RARA, FOXC2, TMEM101, NPPB, ATP8B3, CEP41, MSI1, RAB4B, CCDC70, HPR, AHCYL2, ABHD18, GLCE, SCGN, ZIC4, RSPH10B2, ZNF35, PKLR, PHAF1, KRT12,
DEPDC5, KCTD5, OR7A10, MANEA, CASR, GPR173, SSBP2, TCP11L1, JHY, SGCB, TOM1L2, NBAS, GOLGA6B, PEX12, DEFB126, ELAC1, SIK2, DNAAF3, ZNF654, RRH, GRIK4, OR52A1, IL12RB2, TULP4, ATP1A3,
MTNAP1, GJA8, OR10H3, INSL6, BCL2L14, ATAD5, RPL39L, LGSN, LSM14B, GEMIN8, ZNF780A, CDH20, GJC2, OR10H1, ASB4, TOGARAM1, VPS33A, SHH, CEP97, NTN3, GLRA1, FABP1, ABHD4, FABP6, SSTR2,
FAM246A, POMT1, QPCTL, CLU, POMT2, ATF7, PRKCZ, PRH1, DNTT, CASS4, SLC13A4, BRDT, SIK3, CCS, IPO8, EP300, GPR22, PTPRJ, TCEANC2, TAS2R16, OSBPL7, EFCC1, HOXC13, OR2B2, XYLB,
TRAF3IP2, PAX7, ZEB2, UNKL, EDN2, CCR3, SCRG1, DAND5, GLP2R, GJA3, SNAP25, IHH, CYP2C9, TUT1, ITGA9, ARHGAP24, GABPA, NDST3, MYLK, TMA16, SH3PXD2A, EXD3, LRRC3, ABCA3, RPGR,
MKRN1, EXOG, ODF1, PRM2, ACOXL, BMP3, PF4V1, TSEN2, ZNF215, MAMLD1, CABYR, MED31, HS3ST3B1, NEIL3, TAS2R4, GHRHR, ACTL7B, SPATA17, CPNE2, NPAT, DHDDS, TMEM143, JPH2, LOC107987479, MLLT1,
KCNK13, LGALS14, SETD1B, FAAP24, TNFRSF10C, LILRB2, APOL5, CCDC170, KRTAP1-3, SREK1IP1, LHX5, MAGEB2, TBL1Y, PCBP3, MYH4, SPATA7, UCP3, CALCB, HUNK, NRG2, KLHL29, MCF2, TSPAN6, LTK, TMEM212,
FPGT, SULT1B1, PPIAL4H, SMR3A, GRB10, MTNR1A, CACNA1F, OMP, PCDHB13, CCDC82, GTF2IRD2B, KIAA1549L, CYP2W1, KLHDC10, ZNF282, TBXT, TIGD6, GNAI1, DNMBP, OPRL1, EFR3B, OR10H2, ADGRE3, ZNF107, PADI4,
ACKR2, ACE2, ENOX2, CDK5RAP2, FAM174C, TPSAB1, DYRK1B, LRRC23, E2F2, AOC2, FBXO24, DOK3, QSER1, B4GAT1, CHRNE, PRTN3, CCDC134, PDE6G, CDKL2, POLR1F, CYLC2, OR7C1, WDR48, NR1I2, PTGIR,
RNF31, SPAG4, GML, NTNG2, KRT3, ZNF557, GRIK5, FBXO41, OR1E1, MCTP1, TTC12, CHIA, SFRP5, ERCC6, AFF3, SRGN, TBX2, IRGC, PLSCR2, PPIL2, MAGEC3, KDM5A, KCNB2, GNAT3, P2RY1,
HTR1B, SIRT3, EP400, KRTAP2-3, MEP1A, CDH8, MYO3A, OR2J3, SMR3B, KRT35, NTRK1, OXCT2, RTEL1, ZNF235, LY6G5C, ZNF747, DNAAF8, CDON, AZU1, CLEC5A, IFT46, NDOR1, ZFPM1, DRD5, CBY1,
OCM2, GNAZ, SPMAP2, FRMD1, ALOX15, MARCHF8, POM121L2, KLF8, CMKLR1, NEU3, SIGLEC8, TFDP2, NKX2-1, MYH7B, KIF17, MUC7, SLC22A1, RERE, ZNF257, NPY4R2, PEX26, HBB, NAA11, ATP8A2, AQP2,
AMACR, PMM1, MTNR1B, PCDHB12, SSX2, AP5Z1, OGFOD2, CLUL1, GABRA3, NFATC1, MEF2C, DMBT1, CER1, TUBAL3, ZNF660-ZNF197, CETP, HIC1, OCRL, SLC24A4, PGPEP1, NOL10, OR3A1, KIF13A, HSD17B14, PEAK1,
ROM1, ADRA1D, ZNF528, OSGIN2, GUCA2B, RWDD2B, ZNF492, CA4, PIP5K1C, PACSIN1, VAV3, TAS2R13, TSSK1B, BBS1, KCNJ12, SUV39H2, SLC14A2, DLX4, TMEM140, CCKAR, GABRA6, PTGER1, ASF1A, PIAS1, MS4A5,
KRT36, CCL24, TCTN3, HAND2, NMBR, PDE9A, LINS1, NFX1, EPHA7, CCDC177, USP12, GPER1, PIWIL2, SLC17A4, PPIL6, VRTN, SOX30, ABCC5, BTNL2, TTC21B, MBIP, FBXL2, CDY1, SLC25A31, SPTLC3,
EDDM3B, DAGLA, SLC22A11, CAMTA1, ESR1, PPARA, CCL16, GFER, HTR2A, DLGAP1, PID1, SCT, TRPM3, TESMIN, TDRKH, MINAR1, CHRM4, GNB5, NECAB2, CACNA1A, EZH1, KIF3C, BCORL1, ZNF510, TFIP11,
MERTK, IKZF3, DDX43, HRH4, ZMYM6, FGF8, OLAH, TFDP3, TRIM68, ZNF428, ELP3, MRPL30, AANAT, CD1E, ACRV1, MMRN1, CRYBB3, MS4A12, TAS2R8, NSUN7, FIG4, RAB40A, FSCN3, CENPC, SNTG2,
KANSL3, MAP3K13, JAM3, SPTBN5, SERF1A, ASB7, NCOA1, FCAR, GOSR1, SSX4B, CEACAM7, MEGF8, MYH15, ARHGAP44, BRWD1, TASL, MYO1A, CATSPERG, RUNX2, KCNJ10, FRAS1, PLEKHF1, TACC1, RPAP2, KLRC4,
ETFDH, NUBPL, KLRC1, ZNF343, SNIP1, PTCH2, ERN1, SPO11, OPN1SW, GRIN2D, FGF20, PCDHB11, SETDB1, ANKRD17, GPR39, BCAN, TMEM156, AQP8, CASP10, ABCC8, ZNF157, UNC93A, PNKP, AIFM1, MAPK8IP3,
ZNF385D, MCF2L2, IFT22, GFRA4, ZNF665, RAD54B, ELANE, KCNJ2, PHF24, ABL2, RAD52, PLEKHO2, GPR52, SLITRK3, ALX4, PSPN, ARID3B, STATH, CFAP298, CALY, ROBO4, LBP, PPEF2, RELN, CDH12,
CEP164, PPME1, CLIP3, GPT, STBD1, NTRK3, JRKL, TSPO2, CPEB1, SCARF1, BMP10, PDHA2, SMCP, FOCAD, PHLPP1, CTAGE1, ZNF221, LUZP4, MIMS2, DMRT1, SOX17, NFRKB, ZNF493, MADCAM1, TRIP11,
ZFP91, B3GALT5, GFRA2, TLR1, S1PR2, STMN4, PAX6, ELOA2, IL2RA, CNTN5, LARGE1, PLCE1, ERG, NCOR2, CAMTA2, USH2A, BPGM, MNS1, ZNF322, NOD1, PPARGC1B, CA7, CHPF2, GCM1, BICRA,
ZNF225, CCDC144A, HCN2, TFAP2B, KIR2DL5A, CNKSR2, ALPL, PRH1-TAS2R14, CCDC15, LDHAL6B, PAPSS1, PRR5, ADGRE5, ZBTB33, SYNJ1, NOVA2, VHL, PEX5L, THNSL2, PLA2G5, LYRM9, TAAR2, GLS2, ZNF202, NPHP1,
FGGY, RPA4, GATD3, NCR1, NTN1, MRLN, PRKN, GJA5, BBS4, PAPOLB, VPS53, HINFP, PTTG1IP, STRN3, CELA2B, MICAL3, FHL5, FPR1, STMN3, SLC9A5, WDR55, ZNF701, MYO9A, TUBA8, TMC7,
CBARP, CADM3, TNFRSF13B, PCDHB1, SLC25A30, MAPK8IP1, HLA-DOA, DUSP2, FGF13, CD8A, GUCA1B, ZNF419, VEGFD, ZKSCAN5, CHEK1, KCTD17, DNAL4, PSTPIP1, RFX1, TRIM46, MYO19, RIMS1, ZNF45, GDAP2, BDNF

Decreased expression (599):
COTL1, CDC20, NUDT15, EXOSC8, BAG3, POMP, RPIA, NOP10, LOC124905557, ISOC1, NUP85, TUBB6, CCNB1, TMEM50A, UFM1, COG7, PCNA, TEX10, CDC25B, NDUFB4, TIMM9, TOMM20, TNIP1, ACOT9, PSMD7,
HMGCS1, TKT, ZDHHC6, ENOPH1, PUF60, SGK1, FASTKD5, PARP2, TBC1D4, RPN1, YME1L1, ENTR1, COG2, GLRX, COX6C, UCHL3, MT2A, OAT, CD81, MSMO1, S100A8, KRT14, GTPBP8, PPP2CA, C1QBP,
PTTG1, ADI1, MRPS16, DSG2, STUB1, TES, POLR2I, MAPK13, UQCR10, SLC35F2, NPDC1, GOLT1B, CYCS, PLK1, GNPAT, ZNF706, NDUFA9, DERA, DHRS7, CCNB2, CTSB, LSM8, RFK, TARBP1, NXT1,
UBA2, MMADHC, VAT1, DDX46, CIAO2B, MT1X, TOM1L1, IARS2, LDHD, TFRC, PUDP, BASP1, SEC61G, SMC1A, PHF10, GOLGA8A, HACD3, NANS, CCDC86, F3, CNDP2, GNL3, GINS1, KIF14, CALML5,
POLE3, EMC6, MICU2, PHLDA2, LAP3, TMEM258, ALG6, H2AZ1, ITGAE, CDKN1B, LYPLA1, VMP1, SCRIB, SNRPE, AKAP11, KARS1, S100P, METTL9, B3GNT3, PLS3, TAX1BP3, ZBED2, TRIP10, CD44, INAVA,
AOX1, TMA7, POLR1A, NSDHL, VDAC1, TMEM230, LAD1, TXNDC9, OXA1L, ARPC1B, TIMCC, SLC19A2, RPN2, DEK, NLRP4, FADS2, OARD1, GTF2IRD1, RAB5IF, MCM6, DNAJA3, RAD23B, SLC25A46, MAP2K1, SPG7,
CHIC2, LAS1L, FSTL1, CTSH, IGFBP4, PPT1, IGFBP7, UBA1, SEC23B, ALG5, GNG10, UTP18, ISCU, S100A14, UBL3, KRT8, IDI1, ZNF106, PSMD6, NDUFS1, RIN2, PLK2, MRPS10, ZWINT, ZFAND1,
KCTD3, ZNF185, IRAK1, P2RX5, MRPL3, TIMM10, PDIA3, WDR82, CDC45, RNF139, PPP1CC, SPG21, KLK6, LZTS3, AMOTL2, ACSL3, ESF1, PRPF4, PFDN2, PODXL, NOL7, CENPB, SRP9, CLTB, MRPL34,
NMU, LETMD1, PRDX4, CDV3, TM9SF3, ARPC1A, ANXA3, PIGP, RARS1, SLC25A32, CIAPIN1, SCML1, MRPS17, DDX3X, IMPDH2, ERGIC2, GGCT, LYPD3, IER5, NSA2, SLC4A2, PABPC4, GAR1, UBE3C, TUBA4A,
NDFIP1, NDUFS2, PGAP6, UBE2V2, ANKRD10, AIMP2, CHMP4B, ATP6V1G1, C2CD5, PSMA3, PLAT, CENPT, GNAS, LCN2, EHD4, ARF4, MSLN, CTSC, RFTN1, DYNLT3, PSIP1, HIRA, SAA2, IL32, MTCH2,
COX5A, PTK2, CHORDC1, ERCC3, MRPL58, SNRPB2, G3BP1, ETFB, OSBPL8, DDX39A, PALM2AKAP2, COQ9, GTF3A, IARS1, TRAPPC3, PPP6C, SLBP, SERPINE1, NXN, SEC61B, SPCS1, NTAQ1, TMEM265, ZNF274, CMPK1,
HSPA9, COLGALT1, ZRSR2, TSNAX, EMC7, CYP51A1, NDUFB11, KRT4, AURKA, MARCKSL1, FKBP1C, MITF, KIF20A, PI3, GDF15, MKNK2, MRPL37, NR2F6, DDRGK1, MS4A6A, NBPF3, LOC127933115, NUSAP1, PANK2, GNG5,
ATRAID, ASAP2, CDC42SE1, EMC8, C1QA, SERPINB2, AMMECR1, WDR12, WASHC5, ATP5MC3, MUC16, ANP32B, POLR3E, TTC13, RABEPK, CAMLG, GCSH, SLC4A1, C1QB, RPS6KA4, ZNF593, CCL19, CDR2L, DDX47, PGLS,
HNRNPF, CAPZA2, CMC2, S100A7, RAI1, TGM1, HNRNPK, SERPINB4, MTR, EBAG9, SLC5A6, RPL26L1, TIMP1, DNAJC9, CRYGD, KLK11, ATP5PD, DYNC1I2, ARPP19, GNG12, MAP4K4, TNFAIP3, LYPLA1-TCEA1, PSMB9, EIF3H,
DEGS1, CTSV, MRPS15, AKR7A2, HAMP, PSMB7, CDK2, ATP6V1B1, MRPS31, UBE2D3, RPL38, DIPK1A, DCTN6, TRIM44, BOLA2B, CNBP, ARPC5, CEBPB, DSTN, RAP2C, MCOLN3, CAPZA1, ARAF, TMEM147, ABCE1,
DERL1, LMNB1, TJP2, SPG11, DCP2, SLC29A2, GPAA1, FXN, MTHFD1, H2AC25, XPO1, MTX2, NEK7, SPRY4, NMD3, PPA1, RPS6KB1, LRPAP1, PALLD, PPL, QARS1, HNRNPH2, LAMB1, HEXB, FANCG,
ACAP1, TOR1A, CUTA, ZC3H12A, CD3D, GABRE, HRAS, SCD, SPTLC1, SEC11A, CNIH4, TMEM185B, SGCE, NOSIP, RBMS1, HOXB5, TSPAN14, PRSS8, PCNP, RNF130, MACROH2A1, HMGN2, COMMD9, MTCH1, RFC4,
IMP4, SSRP1, FUBP3, ANXA8L1, LIMA1, FAM50A, ADH5, SIGMAR1, DDX19A, MFAP5, MCFD2, G0S2, SQLE, STOML2, ITM2B, RAB7A, SSR1, CD53, MOCS2, CORO1A, TGFB1I1, PAGR1, COX7C, RHCG, PLAAT3,
METTL25B, MRPS22, NME7, ISG20L2, TDG, RPP25, RFXANK, ITGB1BP1, RAB38, WWC1, CS, BID, STAM, MAIP1, ACTR3, XKR8, UBE2E3, ECM1, COA3, RAB8A, PRKAR1A, TMX1, RGS19, SERPINH1, CBX3,
DNAJC7, IRF8, TMEM204, KLK8, ACSF2, EPHA2, OSTM1, GMPPB, ACTN1, SPRY1, ATP5F1E, FEN1, COG4, LHFPL6, UAP1, EIF2S3, SDCBP, THOC7, SLC6A14, TSPAN15, IRF3, RND3, SERBP1, ACYP1, CBFB,
SNRPC, GGPS1, SEPTIN9, NELFCD, MNT, SUCLG2, APRT, RSRC1, NELFB, SMPDL3A, TMX2, SEM1, KRT10, IDH3B, MTUS1, SOBP, ARPC2, NCKAP1, KPNA2, UQCRC1, AMZ2, NDUFS8, RNF103-CHMP3, MAFB, CAVIN1,
MCM7, FOS, AOPEP, PUM3, PEPD, DNAAF5, CDC42EP1, NAE1, UAP1L1, COPS6, PFN2, HSPA5, ZMYM2, SERPINB1, COL9A2, TRAPPC2L, WBP11, CXCL12, MORC4, IRS2, IER2, SMURF2, SNCAIP, RTN3, KPNB1,
GAA, MRPL24, RBP1, CAP1, HOXB2, RPL12, TOR4A, CD58, RABGGTB, MTDH, INHBB, FAT1, ATP5F1C, LINC02762, ACOD1, ENY2, ANXA5, H3-3A, TM9SF2, NOP56, SERPINF1, NOAZFP, POLR2G, SRPX, COIL,
IMMT, TMOD1, XPO4, HMGCR, IGF2BP2, POGLUT1, ABITRAM, DENR, GHITM, ZNF146, CTDNEP1, TYK2, CAPN2, ARPC3, TNNT1, ARL10, FPGS, YBX1, SPRR1B, CTNND1, RTF1, SPINT1, USP36, LDLR

Gene set: CRCGN016_MCF10A.TP53.M_24H:H09
3,3',5,5'-tetrabromobisphenol a 11.22 um perturbation at 24 h in MCF10A.TP53.M (Carcinogenome)
